Gene set: LJP008 HT29 24H-GSK-J4-10
Species: Homo sapiens
Database: Enrichr library LINCS L1000 Chem Pert
Set type: genes differentially expressed after treatment with a drug or compound
Resource: https://clue.io/

Up-regulated or higher (39):
- MAPKAPK2 (MAPK activated protein kinase 2)
- MSMB (microseminoprotein beta)
- COL5A2 (collagen type V alpha 2 chain)
- MMP7 (matrix metallopeptidase 7)
- GSTP1 (glutathione S-transferase pi 1)
- PTGDS (prostaglandin D2 synthase)
- TUSC3 (tumor suppressor candidate 3)
- CTSB (cathepsin B)
- SKIC8 (SKI8 subunit of superkiller complex)
- CTSH (cathepsin H)
- PODXL (podocalyxin like)
- ASAH1 (N-acylsphingosine amidohydrolase 1)
- ME1 (malic enzyme 1)
- SIRT3 (sirtuin 3)
- MMP19 (matrix metallopeptidase 19)
- FGG (fibrinogen gamma chain)
- LGALS3 (galectin 3)
- AGR2 (anterior gradient 2, protein disulphide isomerase family member)
- SRC (SRC proto-oncogene, non-receptor tyrosine kinase)
- MBP (myelin basic protein)
- IFITM1 (interferon induced transmembrane protein 1)
- EPCAM (epithelial cell adhesion molecule)
- CDH11 (cadherin 11)
- PGD (phosphogluconate dehydrogenase)
- FCMR (Fc mu receptor)
- RAB11FIP1 (RAB11 family interacting protein 1)
- DICER1 (dicer 1, ribonuclease III)
- NQO1 (NAD(P)H quinone dehydrogenase 1)
- CCR7 (C-C motif chemokine receptor 7)
- G6PD (glucose-6-phosphate dehydrogenase)
- TIMP1 (TIMP metallopeptidase inhibitor 1)
- HIPK1 (homeodomain interacting protein kinase 1)
- NNMT (nicotinamide N-methyltransferase)
- MREG (melanoregulin)
- IGFBP2 (insulin like growth factor binding protein 2)
- PFN2 (profilin 2)
- SPON1 (spondin 1)
- IL7R (interleukin 7 receptor)
- VDAC1 (voltage dependent anion channel 1)

Down-regulated or lower (33):
BEX1, SLC4A4, PLOD2, PAICS, HSPA6, PTGER4, EFEMP1, CXADR, PLN, NR4A2, PPAT, EPN2, BAG3, PDLIM4, IGFBP5, DCUN1D4, SLC16A3, FCGBP, STC1, G0S2, JMJD6, CKS2, DHTKD1, RGS1, PDE4B,
CD69, SRP72, KCNJ16, SYNM, MYH11, RPA3, GABBR2, STOM
